Gene set: NR3C2
Species: Homo sapiens
Database: Harmonizome dataset LINCS L1000 CMAP CRISPR Knockout Consensus Signatures
Description: nuclear receptor subfamily 3, group C, member 2. This gene encodes the mineralocorticoid receptor, which mediates aldosterone actions on salt and water balance within restricted target cells. The protein functions as a ligand-dependent transcription factor that binds to mineralocorticoid response elements in order to transactivate target genes. Mutations in this gene cause autosomal dominant pseudohypoaldosteronism type I, a disorder characterized by urinary salt wasting. Defects in this gene are also associated with early onset hypertension with severe exacerbation in pregnancy. Alternative splicing results in multiple transcript variants. [provided by RefSeq, Oct 2009] (NCBI Entrez Gene Database, 4306)
Link: https://ncbi.nlm.nih.gov/gene/4306
Set type: gene perturbation
Association: gene-gene associations by differential expression of gene A following perturbation of gene B
Measurement: gene expression by L1000 assay

Increased expression (250):
CA2, DNAJA3, SCD, GBP1, LRIG1, TPBG, SLC16A1, CNTN1, FOXF1, S100A7, SRSF1, HSPD1, ATAD2, TFRC, WSB1, MDFIC, S100A10, CLDND1, ACKR3, AHCYL1, GNAS, ABLIM1, EREG, LMO3, S100A9,
LOX, GJA1, PSMA1, SET, SCARB2, TNNT1, ANXA1, BTG3, BMP4, AK4, GPR37, CBX1, HNRNPA3, AHNAK, PNN, CPS1, SCD5, RIDA, SEC14L1, HS2ST1, PPA1, CD36, RGCC, CANX, EFEMP1,
ADGRA3, COL4A5, TFDP1, VPS28, RBMS1, MT1E, TENT4A, PLOD2, SST, MXI1, DHFR, MBOAT7, PTPRK, TMEM176B, NUDT21, FUBP1, SELENBP1, MTHFD1, UBR5, TFPI, EIF5, HNMT, PCLAF, LMNB1, HSP90AA1,
CLIC5, EXOC5, FKBP5, GLO1, CLU, UBE2E3, CELSR2, DDR2, GNA13, DDX21, TNC, BEX1, SF3B1, TSPAN3, CTNNA1, GLUL, DPYSL3, APOA1, DDX17, RDX, EIF5A, CAMK2N1, APOC3, EZR, RCN2,
TUBB6, NHS, SRSF5, GLUD2, COL3A1, TCEA1, HEY1, HSPE1, NPM1, CCL14, PLPBP, MYO1C, PLCG1, COL5A1, PSMA3, MSX1, MARCKS, MYOF, TMEM176A, FERMT2, CHD7, CELSR1, LAMP3, NARS2, PAXBP1,
LOXL2, B4GALT5, PSRC1, FZD5, RHOBTB3, TMEM14A, TCERG1, ST13, TYMS, ADH1C, CHN1, MAIP1, WLS, UBXN4, SAMSN1, FZD6, IGSF3, TOMM20, CDK2, CCNL2, EMC2, HAT1, SLC38A2, NUDT9, DARS1,
EIF2S3, SPON1, HSP90AB1, LMO2, GANAB, MATR3, SLC25A24, FNBP4, CXCR4, MT2A, SATB2, GNAI3, LAPTM4B, KPNA3, LRRC17, RBM39, RAD23B, HELLS, MST1, ACADM, EIF4G1, KLF7, PTGER3, SLC35E2B, SLC2A5,
RRS1, TXN, CLNS1A, BCL6, SERPINB8, ACSL5, NBPF10, CNBP, SHC1, PCK1, SOX11, HSDL2, CHST15, CYP26A1, ETS2, ENY2, METTL3, PAICS, CCND1, AGT, PRDX6, SLC1A2, DCPH1, SELENOP, MAGEA3,
EPHB2, NDFIP1, SLC39A8, ELANE, YES1, BCAR3, EDN3, NOLC1, APOB, ARHGEF4, ASPH, GTF2I, MCL1, SLC22A4, CAPRIN1, PRKRA, PRELID3B, MYO1B, HSD17B6, DNAJA1, CNN3, DNMT1, ATP1A2, NAV2, SMC3,
PITX3, SYBU, MYH10, ETNPPL, RHOA, ASH2L, SEPHS1, CYFIP1, MAB21L2, MECOM, PMP22, STOM, CDC42, CAV1, NEMP1, TCF21, OXA1L, NEAT1, ELOVL5, LTBP1, ANOS1, GRB7, FGFR2, MPO, SRSF6

Decreased expression (249):
MMP7, TIMM17B, CXCL5, AGR2, QPCT, LTF, FIS1, S100P, SPRED2, GNA11, WDR7, PROM1, KRT19, TCN1, CHAC1, LBH, CYBA, CCL20, SORBS2, ADO, MUC5B, ASNS, PDZK1IP1, TFF1, GPX3,
KRT14, APOD, ALDH1A1, STK26, TESC, MAGED1, NAPA, H2BC12, TSPAN8, SYNE1, CHIC2, SERPINF1, RBM47, HOXC6, HLA-DQA1, TPSAB1, MX1, PIP, TTC39A, SPON2, TSPAN13, BIK, DNAJC12, GALC, PRKCZ,
SLC44A4, JCHAIN, ST3GAL5, NUPR1, CNPY3, CXCL1, AZGP1, VPS4B, GMDS, BBLN, BHLHE41, RNF128, KRT15, DEGS1, ALDH2, KRT7, GCNT3, CRYAB, MCOLN1, ICAM2, KYNU, MGP, TIMP1, NPTX2, COX7A1,
RBPMS, IPO13, CTSK, FXYD2, CSTA, LCK, LCN2, BAD, FUCA1, CTSW, RAMP1, IFI27, HSD17B12, NR0B1, SSBP2, ATG101, KCNJ16, ATP6V0D1, RNPS1, GSPT2, RNF144A, HMOX1, PNKP, TGFBI, SERPINB7,
S100A11, PTN, RABAC1, GSTT1, DYNLL1, CCN2, WDR45, VNN1, TXLNA, TAGLN, ING3, WWP2, ADGRG2, MXRA7, ERBB3, DUSP5, SEL1L3, TNFSF13, NRBF2, HOXC10, SFRP4, MIOS, TSPO, CYP1B1, VWA5A,
ZNHIT1, DCLK1, IL6R, TAX1BP3, HDAC9, HERC6, CD1E, RAP1GAP2, ETNK1, ARMCX6, DCN, MZB1, SLC12A2, NID2, FAM53B, UPP1, AGTR1, PRELP, MMP9, TIMM13, NEU1, CEBPA, H2BC5, ATP8A1, CTSE,
EFHD2, CLDN4, DEF8, C3orf52, SCG5, MAD1L1, UBXN6, ORC5, CD7, NOTCH3, PYROXD1, INAVA, JUNB, TRPM4, MYO6, WDR13, EGR1, DDAH1, SPAG1, CCDC28B, SPRY4, SERPINB6, GABRP, PPM1B, HSPA1A,
ACSL1, CYFIP2, PTGDS, KCND3, NDUFB7, MAP2K2, PLEKHF1, ISLR, STAP2, ACKR1, TGFA, CD320, PTK2B, COCH, PLXNC1, PERP, MRPL23, TFPT, NR4A1, CHMP4A, SPINK1, ERCC1, GALNT14, POU2AF1, GPX2,
FA2H, CYP24A1, SCGB2A2, GCHFR, DGKZ, SULT1C2, DLK1, PLPP2, MSMB, KIAA0930, DHRS7, PMEPA1, C2CD2, NEDD9, TSPYL5, SH3TC1, CCDC69, GLB1L2, AKR1B1, INPP5A, CCDC22, ZNF329, FXYD3, MAP9, RABEP2,
NSDHL, RGS2, BAX, NKX3-1, BUD31, MXD4, RETREG1, VGLL4, NFATC3, LAMC2, SPIB, ATF7IP, RRAS, COBL, RTN1, TCIM, COMP, UBE2L6, CTSD, YARS1, LSP1, MAPKBP1, FBLN5, TFF3
